Set: BRD-K25737009_-666_SKMEL28_6.0_h_40.0_um
Species: Homo sapiens
Database: Harmonizome dataset LINCS L1000 CMAP Signatures of Differentially Expressed Genes for Small Molecules
Set type: small molecule perturbation
Association: gene-small molecule associations by differential expression of gene following small molecule perturbation
Measurement: gene expression by L1000 assay

Increased expression (82):
1060P11.3, ATF3, BAG3, CA1, CA2, CADM1, CD44, CHI3L1, CLDN3, CLIC4, COLEC12, CPSF4, CRABP1, CSRP1, DDIT3, DDIT4, DENND1B, DEPP1, DNAJB1, DNAJB9, DYRK3, EGR1, EIF5A, ELF4, EPAS1,
EXPH5, FOLR1, FOSB, GADD45A, GEM, GNAS, GRB7, H1-2, H2AC6, H2BC12, H2BC12L, H2BC5, H2BC8, HERPUD1, HMOX1, HSPA1A, HSPA6, HSPH1, IER5, IGHD, IGHM, IGKV1-5, IGKV4-1, IL1R1, INPP4B,
JUN, JUNB, JUND, KLF4, KLF6, KLF9, KRT18, KRT19, MAP7, MBNL2, MICAL2, MMP7, NFIL3, NIBAN1, NR4A3, PHLDA2, PLEKHM1, PMAIP1, PPP1R15A, PTP4A3, PTPRO, RGCC, RGS2, RHOB, SFTPB,
SH3BGRL, SLC2A3, SOX9, SRGN, TRIB3, TSPYL5, ZBTB10

Decreased expression (53):
ACSL1 AKAP12 ALDH1A1 ALDOA AOX1 AP2M1 APMAP ASRGL1 ATP1B3 BCHE BST2 CBX3 CCNA2 CDH2 CPVL CTSC ELK3 ERAP2 ERLIN2 EXT1 GJA1 GPX1 GRN IQGAP2 LBR
LTBP1 MACIR MARCKSL1 MEGF9 MFSD1 MYCBP NAV3 NFIB NPC2 NTS PODXL PRDX1 PSMD2 PXMP2 RAD23B RARRES1 RBP1 SACS SATB1 SEPHS1 SHQ1 SKAP2 SLC39A6 SLPI ST3GAL5
TCN1 TGFBR2 TNC
